Organism: Homo sapiens
Source: Enrichr library L1000 Kinase and GPCR Perturbations
Set type: genes differentially expressed after knockdown, knockout, mutation or overexpression of the named gene
Resource: https://clue.io/

Up-regulated or higher (300):
A4GALT, ABCC10, ABCC8, ACHE, ACTR8, ADAM10, ADAMTS7, ADARB1, ADARB2, ADCK2, ADGRG3, AFAP1, AFDN, AFF3, AHI1, ALKBH4, ANK1, ANKFY1, ANKLE2, ANKRD2, AP3D1, APC2, API5, ARL4D, ASAP3,
ATF7, ATP1B2, ATRX, AZGP1P1, B3GNT1, B3GNT4, BBS9, BEST1, BMP3, BRSK2, C13ORF41, C22orf46P, CADM3, CASP5, CASP9, CBLB, CCT8L2, CDH15, CDKL3, CDV3, CEACAM21, CELA2B, CELF3, CFAP410, CLDN11,
CLUL1, CNR1, CNTN2, CPLANE1, CREBBP, CUL7, CYP2R1, DAB1, DDO, DDX19A, DDX27, DEF6, DGKG, DLG1, DNAH2, DOC2B, DOHH, DPP6, DST, DTNA, DTNB, EDA2R, ELAVL3, EPS15L1, EXOC7,
EXTL1, EXTL3, FADS3, FBXL12, FBXO38, FBXW10B, FGF2, FKBP5, FLJ13224, FOXE3, FOXH1, FOXO4, FOXP3, FSHB, FZD9, G6PC2, GATA3, GFOD3P, GH2, GLE1, GLP1R, GLRA1, GNAT2, GOLGA2P5, GOLGB1,
GP5, GPC1, GPER1, GPR161, GPR176, GPR37L1, GPR4, GTPBP3, H6PD, HCRT, HDAC6, HERC2P3, HERC4, HLA-DOA, HNF4A, HSPB2, HTR5A, IAPP, IGH, IL17A, IL22, IL26, IL3, IL9, INPP4A,
IPO8, IQSEC3, ITGA9, IVD, JPH2, KCND3, KIF1A, KISS1, KRTAP5-9, LIMK2, LINC00652, LOC157562, LOC441601, LOC730227, LOXL2, LRRC36, LRRN2, MAG, MAP1A, MAP7D3, MAPK14, MAPK8IP1, MAPK8IP2, MAPK9, MBTPS1,
MBTPS2, MC3R, MCF2, MCHR1, MCM3AP, MEAK7, MGAT3, MIP, MLNR, MMP25, MON1B, MPP2, MRM1, MRM3, MRS2, MSI1, MTERF4, MTMR8, MTNAP1, MTOR, MUC1, MVB12B, MYF5, MYL10, MYO15A,
N4BP2L2-IT2, NAA40, NCOR2, NDUFAF5, NEU2, NGF, NIPAL3, NIPBL, NPPB, NR3C1, NRXN3, NUCLEOLIN, NYX, OPRD1, OR1F1, OR2H2, OR52A1, OTOF, PDCD11, PDGFB, PDIA2, PDZD7, PFKFB2, PIWIL2, PLA2G1B,
PLAAT2, PNLIPRP1, POLDIP3, POU1F1, PPP2CB, PPP2R2B, PPP4R2, PRMT2, PSG11, PTPN11, PTPN21, PVR, PYGL, RANBP10, RANBP3, RAPSN, RASA3, RB1, RBBP9, RBPJL, RGS6, RHBDF2, RING1, RNF8, ROBO4,
RPAP1, RPUSD2, RRAGB, RSU1, SAYSD1, SCAND2P, SEC31B, SEMA3B, SEPTIN4, SGCA, SH2D3A, SHARPIN, SHC3, SIGLEC8, SLC12A4, SLC19A4P, SLC5A7, SMARCAL1, SMARCC1, SNTG2, SOCS3, SP1, SP3P, SPOCK2, SPRYD7,
SRF, SRPK1, SSTR3, SSX5, ST6GALNAC2, STK38, SUPT7L, TAOK3, TAS2R16, TBC1D22B, TBKBP1, TCAF1, TEX13B, TK2, TMCC1, TMPRSS15, TNFRSF9, TNFSF8, TNKS, TNXB, TP53I11, TRAFD1, TRBC2, TRIM23, TRIM26,
TRIM27, TRIM62, TRMT1, TRPV5, TTLL3, UBE2H, UBR2, VPS11, VPS13D, VPS39, WDR59, WSCD2, ZBTB40, ZC4H2, ZFP2, ZKSCAN3, ZKSCAN5, ZNF177, ZNF205-AS1, ZNF214, ZNF34, ZNF45, ZNF510, ZNF549, ZNF79

Down-regulated or lower (300):
AANAT, ABCB8, ABI2, ACADS, ACAP2, ACTL7B, ACVR1B, ADNP2, ADRA1B, ANKS1B, ANXA11, AP5S1, ARHGAP11A, ARHGEF11, ARR3, ASMTL-AS1, ATP2B3, ATP5PO, ATP6AP2, BCAP29, BLVRA, BMP10, BNIP1, BTBD7, BTG4,
BTN1A1, BTN2A3P, BUB1, C14ORF56, C1orf159, CAMK2A, CAMTA2, CAPN11, CBX8, CCDC134, CD68, CDKL2, CDKL5, CDT1, CEP135, CEP250, CFL1, CHRNA6, CLN6, CLTA, CNOT9, CRACDL, CYP2F1, DCAF15, DDX28,
DLGAP2, DNPEP, DUS2, DUS4L, E2F1, EEF1A1, EEF1G, EFCAB11, EFR3B, ERCC6L, ETV2, FAM76A, FANCA, FGF18, FGF22, FGF23, FOXD3, FRAS1, FSHR, FTL, FZR1, G6PD, GABPB1, GBF1, GMPPB,
GP6, GPR135, GPR137, GPR50, GRTP1, GSN-AS1, GTSE1, GUCA1B, GUK1, H2AP, H3-4, H4C13, HAT1, HES2, HOXD12, HOXD13, HS3ST3B1, HTR1A, HUWE1, IARS2, ICA1, IFT122, IGHG1, IL17RC, IRF2BP1,
IRGC, KALRN, KCNC2, KDM8, KIF25-AS1, KIF2C, KLF8, KLHL22, KRT35, KRT37, LBX1, LENEP, LGALS13, LIMK1, LINC01711, LLGL1, LMF2, LOC100130741, LOC100294145, LPA, LPAL2, LRRC40, LYZL6, MAGOH2P, MAPK4,
MBL1P, MED27, METTL5, MGAT5, MPL, MRPS18C, MTNR1A, MVD, MYH15, MYNN, MYO7B, NCAPG, NCAPH, NCAPH2, NCBP1, NCKIPSD, NCLN, NOS1, NPFFR1, NPHP4, NR6A1, NRG1, NRG2, NUP214, NUP54,
OAZ1, OBSCN, OCLM, ONECUT2, OR10C1, OR1F2P, OR2B6, OR2H1, OTUD7B, P2RX2, PACC1, PART1, PCDHA5, PCDHGA11, PDK3, PEX16, PFN1, PGP, PHF24, PIGL, PKD2L1, PKMYT1, PKP1, PLA2G2E, PLK4,
POLD1, POLR3F, PPP1R2C, PPP5C, PRKAR2A, PRKCG, PRKY, PRMT8, PSME1, PTGES3, PTH1R, PUF60, PYCR3, RAB2A, RAC3, RAD51B, RAD54L, RANBP1, RBM12, RBMXL2, REPS1, RGR, RGS12, RHBDD3, RIPK2,
RNF31, RNH1, RPAIN, RPL13A, RPL17, RPL18, RPL19, RPL21, RPL23A, RPL24, RPL27, RPL3, RPL30, RPL32, RPL34, RPL35A, RPL39, RPL41, RPL7, RPL7A, RPL9, RPLP0, RPLP1, RPN1, RPS10,
RPS12, RPS13, RPS14, RPS15, RPS15A, RPS18, RPS20, RPS23, RPS24, RPS27, RPS29, RPS3A, RPS4X, RPS4Y1, RPS6, SBNO1, SHBG, SIGLEC7, SIRT6, SIVA1, SKP1, SLC13A1, SLC13A2, SLC25A22, SLC30A3,
SLC49A3, SLC5A12, SLCO1A2, SLCO5A1, SMARCB1, SMC4, SNX29, SOCS7, SOX1, SOX21, SPAG5, SPMAP2, SSTR1, SSTR4, STEAP1B, SURF1, SYT5, TAF4, TBR1, THOC5, THTPA, TIMELESS, TIMP1, TMCO1, TNNI3K,
TOP3A, TOP3B, TPI1, TPT1, TRAIP, TRAP1, TREH, TRPC7, TUB, TUBA1C, TUSC2, U2AF2, UBE2C, UCP3, ULBP1, VPS13A, VRK3, VWA7, WDR62, WNT1, WNT7A, XYLB, ZBTB7B, ZNF335, ZZEF1

Gene set: MOK knockdown 96h A549
